Set: AMT
Species: Homo sapiens
Database: Harmonizome dataset LINCS L1000 CMAP CRISPR Knockout Consensus Signatures
Description: aminomethyltransferase. This gene encodes one of four critical components of the glycine cleavage system. Mutations in this gene have been associated with glycine encephalopathy. Multiple transcript variants encoding different isoforms have been found for this gene. [provided by RefSeq, Sep 2011] (NCBI Entrez Gene Database, 275)
Link: https://ncbi.nlm.nih.gov/gene/275
Set type: gene perturbation
Association: gene-gene associations by differential expression of gene A following perturbation of gene B
Measurement: gene expression by L1000 assay

Increased expression (250):
AKR1C2, NFKBIE, ALDH1A1, IGFBP5, TMT1A, CAMK2N1, SCNN1A, HS2ST1, AKR1C1, SERPINA1, CCL19, CXCL9, SERPINF1, TSPAN1, CRYBG1, AKR1C3, MAP7, ESRP1, SELENOP, PPP1R13B, COL15A1, AGR2, COL6A3, TOX3, KLF10,
COL3A1, TNFAIP3, EPCAM, MAOA, ACTG2, AEBP1, RAB25, MYH11, LSM5, TACSTD2, BHLHE41, SPON1, SRPX, SORBS1, SHROOM2, SIRT3, CDH1, GMDS, SPARCL1, STEAP1, CEACAM5, ITM2A, MYO5C, ST6GAL1, CILP,
DHRS9, ACTA2, ESR1, POLR2D, SLC44A4, WFDC2, RPS4Y1, DHDDS, MAN1A1, CPE, MSMB, MMP7, MPZL2, KCTD12, DPYSL3, NEDD9, PRKACB, GPX2, LEF1, RB1, HSD11B2, PLA2G2A, RARRES1, A2M, PCYOX1,
PDCD4, RDH11, DCXR, KRT5, CD3D, MGP, NELL1, CHKB, C3, FN1, COBLL1, ELF3, CSTA, TXNDC9, CCND2, MEIS1, RGCC, NAAA, AHSG, IGF1, MDFIC, DDHD2, FRMD4B, NID2, PKP2,
TFCP2L1, FILIP1L, HOXC6, IL1R1, SORL1, HACD2, MARCKS, EPB41L4B, LGALS2, IL2RG, COL1A2, GAS1, CHN2, CRYBG3, TOB1, TMPRSS2, FST, GPX3, AOC3, MFAP4, ASRGL1, WFDC1, PDE9A, MATN2, CTNNAL1,
IDO1, GRHL2, CLEC11A, TBC1D8, APOH, ARHGDIB, ARHGAP29, EIF4A3, PTGER3, ACD, LIMA1, MTUS1, TJP2, TBC1D16, HOXB7, SVIL, CDS1, CETN2, EXPH5, PLEKHF2, MREG, CCNE2, BSPRY, GRAMD1C, TMEM135,
CEACAM7, DEFB1, TFPI2, WASHC3, PALMD, LYZ, NHS, TADA2A, HGD, PERP, C7, THYN1, CD2, VTCN1, TTC39A, LPXN, APOD, AFP, ENPP1, FBLN1, FAM162A, APOA2, SEPTIN10, AKR1B10, CGA,
BTG1, RASGRP1, CLMN, WWTR1, UGT2B15, HIGD1A, MCF2L, CRIP1, AQP3, ZNF589, ABHD4, ACKR1, PER3, PLAAT4, DCN, DCPH1, LAMB1, STAP2, RARRES2, ESRP2, BTG2, SNAP25, EHF, RGS10, GCH1,
LY75, NHERF1, ACVR1B, PLN, VWA5A, NCK1, TXN, PCOLCE, KYNU, MRS2, CNN1, CPVL, MRTFB, ZNF185, PTGER2, DLD, AGO1, SPRY1, PCCB, EGLN3, DOP1B, NUP37, MAFB, LASP1, FABP1,
TRPS1, PPP3CA, PGCKA1, CD69, NBPF10, ADIPOQ, IFT52, UPF3B, IRS1, ANXA9, CEACAM1, PEX3, DNAJC12, NYNRIN, MTARC1, SGPP1, RIPK4, TSPAN8, TFF3, PPP1CC, CLDN8, CTR9, SPTSSA, MUC1, CST1

Decreased expression (248):
RELB, MEF2C, MYBPC1, ADI1, FIS1, PPBP, IFI6, CHI3L1, KRT7, IFIT1, DNAJA3, TTN, PLK2, BST2, FBN2, TNNT1, TFRC, RNASE2, TNNC1, FKBP11, TNIK, CKM, PRDX2, KLHL41, NPTX2,
HSPH1, S100A8, KRT81, ORC1, NTRK2, PFKM, ARNT2, LOXL2, MYL1, FEZ1, ACTA1, CNN3, RTN2, IFIT3, TNNC2, SUPV3L1, EMP3, S100A12, ISG15, PNMA2, CTSE, RBM34, NCF4, CSRP3, LGR5,
GPC4, MYOZ2, PLP1, SLN, CXCL5, ASNS, ZNF365, MYBPC2, PXDN, MS4A3, KLF2, TPM3, OPHN1, EEF1A2, DKK1, ANXA3, PIEZO2, LDOC1, MYOT, SLC16A1, PLAUR, CA2, FABP7, SLC7A5, EIF2S3,
RGS4, SRRM2, IFI27, PAPSS2, HSPB8, MBOAT7, MYL11, HPCAL1, TAGLN2, CXCL8, TMEM45A, GPX1, NKX2-1, TNNI1, TNNI2, DRAM1, MYL2, ALCAM, MAGEA3, XAF1, GATM, RYR1, DUSP7, NES, AZU1,
WIF1, GRIA2, BMP2, IFIT2, MBOAT2, GSDME, FCGR3B, TPM2, CTNNA2, SPOCK1, SLC39A14, GTF3A, SCD5, CSF3R, CD320, MFAP3L, TNFSF10, PMP2, PKIA, GLS, HMGCS1, KRT16, SMPX, GALNT10, CNPY3,
IFITM3, TLCD3A, HBD, AMPH, AP2M1, LGALS13, KCNN3, GPRC5A, GAP43, MN1, RNF187, HCRT, RNASE1, NDRG4, HERC5, MYH2, DENND5A, EXT1, TGFBI, CYP1B1, TNNT3, IFI44L, LONP1, BCL2A1, MX1,
CDH2, ATP2A1, PLEKHM1, CLGN, TUBB2B, MXI1, SYNPO2L, BCL3, ACTN2, MME, NME3, LIMCH1, ITPR3, RHOBTB1, TRIB2, ASS1, CHMP2A, RSAD2, ELANE, S100A9, CAPNS1, RHOB, APOC1, MNDA, CHST11,
ARPP21, PGGHG, TNFRSF10B, MYL4, SFTPD, ALOX5AP, BIN1, COL11A1, YIPF6, P3H2, LHPP, PPIF, MYH3, MYH8, FOXG1, GNAS, AK1, RAB38, ITGA3, MMP8, CCN3, POPDC3, FXYD5, XIC, OLFM4,
LSP1, SLC25A37, MBL2, RAD23A, TNFRSF12A, ADORA2B, PLD3, AXL, TRIM58, OMG, ADAM12, CSF2RB, TICAM1, C1orf216, IFITM2, IRS2, LAT2, DMPK, NCDN, PF4, IRF9, PARP8, CASQ1, MAGEA4, NMRK2,
MINK1, SACS, SLC7A1, MGRN1, ITGAM, ALPL, SLC75A1, CYP1A2, S100A7, FAM30A, TNFAIP6, TMOD1, HAGH, BRD4, SDC1, SLC47A1, DTNA, CLC, DDR2, DNM3, TRIP6, CRABP1, CDKN1A
